Vitamin K4_A498
Homo sapiens, Harmonizome dataset Tahoe Therapeutics Tahoe 100M Perturbation Atlas

Vitamin K4 perturbation in A498 cell line (Tahoe Therapeutics)

Set type: drug perturbation
Association: gene-drug perturbation associations by differential expression of gene following drug perturbation
Measurement: gene expression by RNA-seq

Increased expression (100):
- IGFBP3 (insulin like growth factor binding protein 3)
- FRMD4A (FERM domain containing 4A)
- VEGFA (vascular endothelial growth factor A)
- CA12 (carbonic anhydrase 12)
- FTH1 (ferritin heavy chain 1)
- SERPINE1 (serpin family E member 1)
- RNF213 (ring finger protein 213)
- GPC6 (glypican 6)
- CP (ceruloplasmin)
- VIM (vimentin)
- TSHZ2 (teashirt zinc finger homeobox 2)
- SCD (stearoyl-CoA desaturase)
- TXNRD1 (thioredoxin reductase 1)
- EIF2AK2 (eukaryotic translation initiation factor 2 alpha kinase 2)
- GLIS3 (GLIS family zinc finger 3)
- SPARC (secreted protein acidic and cysteine rich)
- VCAM1 (vascular cell adhesion molecule 1)
- PLOD2 (procollagen-lysine,2-oxoglutarate 5-dioxygenase 2)
- FTL (ferritin light chain)
- SOD2 (superoxide dismutase 2)
- ASPH (aspartate beta-hydroxylase)
- LDHA (lactate dehydrogenase A)
- EHBP1 (EH domain binding protein 1)
- SKAP2 (src kinase associated phosphoprotein 2)
- PDE4D (phosphodiesterase 4D)
- PFN1 (profilin 1)
- HLA-B (major histocompatibility complex, class I, B)
- PLIN2 (perilipin 2)
- APOL1 (apolipoprotein L1)
- PBX1 (PBX homeobox 1)
- ITGAV (integrin subunit alpha V)
- FN1 (fibronectin 1)
- PARP14 (poly(ADP-ribose) polymerase family member 14)
- UGDH (UDP-glucose 6-dehydrogenase)
- SMYD3 (SET and MYND domain containing 3)
- KCNMA1 (potassium calcium-activated channel subfamily M alpha 1)
- ADAM9 (ADAM metallopeptidase domain 9)
- SPDYA (speedy/RINGO cell cycle regulator family member A)
- BIRC3 (baculoviral IAP repeat containing 3)
- EEF2 (eukaryotic translation elongation factor 2)
- ABCA1 (ATP binding cassette subfamily A member 1)
- PTH2R (parathyroid hormone 2 receptor)
- MX1 (MX dynamin like GTPase 1)
- CALR (calreticulin)
- SLC7A11 (solute carrier family 7 member 11)
- PHLDA1 (pleckstrin homology like domain family A member 1)
- CDC42BPA (CDC42 binding protein kinase alpha)
- SLC5A3 (solute carrier family 5 member 3)
- HLA-A (major histocompatibility complex, class I, A)
- FAT1 (FAT atypical cadherin 1)
- TPM1 (tropomyosin 1)
- SP100 (SP100 nuclear body protein)
- TSC22D1 (TSC22 domain family member 1)
- FBXL17 (F-box and leucine rich repeat protein 17)
- NDRG1 (N-myc downstream regulated 1)
- CD109 (CD109 molecule)
- RPL35A (ribosomal protein L35a)
- RAD51B (RAD51 paralog B)
- BICD1 (BICD cargo adaptor 1)
- PTGR1 (prostaglandin reductase 1)
- ANXA4 (annexin A4)
- MGST1 (microsomal glutathione S-transferase 1)
- LAMB3 (laminin subunit beta 3)
- B2M (beta-2-microglobulin)
- TGM2 (transglutaminase 2)
- EGR1 (early growth response 1)
- IMMP2L (inner mitochondrial membrane peptidase subunit 2)
- IFI44L (interferon induced protein 44 like)
- BBS9 (Bardet-Biedl syndrome 9)
- TANC2 (tetratricopeptide repeat, ankyrin repeat and coiled-coil containing 2)
- FAM20C (FAM20C golgi associated secretory pathway kinase)
- MRPS6 (mitochondrial ribosomal protein S6)
- TGFA (transforming growth factor alpha)
- ITIH5 (inter-alpha-trypsin inhibitor heavy chain 5)
- FAM120A (family with sequence similarity 120 member A)
- PSD3 (pleckstrin and Sec7 domain containing 3)
- BNC2 (basonuclin zinc finger protein 2)
- IL6 (interleukin 6)
- SMIM14 (small integral membrane protein 14)
- ADAM10 (ADAM metallopeptidase domain 10)
- LGALS3BP (galectin 3 binding protein)
- RIGI (RNA sensor RIG-I)
- ZBTB20 (zinc finger and BTB domain containing 20)
- HSPD1 (heat shock protein family D (Hsp60) member 1)
- ZKSCAN1 (zinc finger with KRAB and SCAN domains 1)
- RHBDF2 (rhomboid 5 homolog 2)
- GCLC (glutamate-cysteine ligase catalytic subunit)
- TMBIM6 (transmembrane BAX inhibitor motif containing 6)
- RCN1 (reticulocalbin 1)
- GDA (guanine deaminase)
- EGLN3 (egl-9 family hypoxia inducible factor 3)
- UGGT2 (UDP-glucose glycoprotein glucosyltransferase 2)
- SCFD2 (sec1 family domain containing 2)
- ARPC5 (actin related protein 2/3 complex subunit 5)
- OXR1 (oxidation resistance 1)
- NUCB2 (nucleobindin 2)
- SLCO2B1 (solute carrier organic anion transporter family member 2B1)
- BHLHE40 (basic helix-loop-helix family member e40)
- OSMR (oncostatin M receptor)
- ERGIC1 (endoplasmic reticulum-golgi intermediate compartment 1)

Decreased expression (100):
NAMPT RPS2 TRIO RPS6 SPTBN1 MYH9 RBM39 NPM1 GAPDH ANKRD33B CADM1 ZFAND3 AP2B1 NRIP1 ABTB2 NOP58 ITGB1 SPAG9 HSPA5 JAK1 RAB1A CLTC NAP1L1 GLS2 PRRC2C
NUFIP2 WDR43 FMNL2 DYRK1A HNRNPA2B1 RPL7 RPL26 MARCHF6 ANLN EIF3H FNDC3B ATP13A3 ANKRD11 HNRNPU UBQLN1 SMAD3 SET TFG RHEB TRA2A MSN WAC TAF1D DENND4A SUCO
PTMA GOLT1B RPS8 RPL19 PTPRJ DCBLD2 ALCAM CLINT1 CRY1 PTK2 EPB41L2 SQSTM1 NUP98 ZSWIM6 LUC7L3 RASA2 PSME4 IL6ST CHD1 CAPRIN1 UBR5 KMT2E CD44 TFPI RTN4
MDM2 ECPAS NAV2 EXT1 SBF2 SDCBP QKI RPL38 RPL37A YWHAZ DSTN UGCG IFRD1 TLE4 HSP90B1 HIP1 DENND2B LRRFIP2 FXR1 GNG12 MORF4L2 UBA6 ALDH1A1 HIVEP2 ZFC3H1
